Organism: Homo sapiens
Source: CM4AI KOLF21J CRISPRi Gene Perturbation Atlas, Harmonizome

Up-regulated genes (301):
LOC124900192, MCCC2, CACNG2, PRKCE, OVOL1, PALM3, SLC25A14, ATG4A, SEMA3G, CPA3, AQP1, RNF32, DNAJC5G, SERPINA10, ADGRB2, FCER1G, TDP2, CYP17A1, NYAP2, DERL1, SP6, ZNF705A, HAPLN2, LETMD1, HLA-DMB,
PNLIPRP2, SRGN, KLHDC8A, PNMT, ITGB3, SMPD3, PHF24, SMC5, RBP4, CD300LF, GREM1, FLYWCH1, PLIN1, VWA5B2, TBX22, RUNX1, CORO6, DEFB109B, CSRP2, TM4SF1, CD19, USP31, MRPL15, SIX2, PARVG,
CLIP3, ZNF648, SLC35F1, IL6, AOC2, OR52E8, PTGS1, GGN, PRR4, TRPM1, SMCO4, ARHGAP20, CALML4, KCNK4, LAPTM5, TSPAN8, ITGAM, SULT2A1, GPHB5, LMOD2, ABHD3, DUSP8, SPHK1, MYRF, TLR1,
MED9, TRIM15, SST, NXT2, TTC9B, ITIH4, PAX7, ADH5, CES3, CLEC1A, FANCG, SLC45A2, MGP, SURF1, ANGEL1, AVPR1A, STOML3, CCNA1, SPATA31A1, OLAH, EXOC8, GPR20, CYP2C19, AGXT, CXCR4,
CCL25, TM9SF4, MIA, PSD, ARHGAP24, AADACL3, FLT3LG, TGM3, NR1I3, KATNAL2, SERPINE1, SPI1, FLI1, ATOH1, FUCA1, ETV7, PPARGC1A, APOH, PMP2, KLK5, CBR4, TRIM7, TRIM73, UBE2U, PDILT,
MCHR2, NFE2, DUOX2, PF4V1, DRD2, CHL1, SPX, SFN, RXRG, TMIGD3, PITX1, CDH10, REM2, FTSJ1, RASSF10, CD68, DLX4, CFAP97D2, CRYBB3, B3GAT2, TMEM276-ZFTRAF1, ALDH1A2, KANTR, NPIPA9, FOXS1,
MT1M, WWP2, TRIM25, LY6H, TMEM225B, MAP1LC3C, PSCA, RELN, CLXN, ACTA1, TMEM272, CSRNP1, HCAR1, LCN2, SERPINB8, CCN3, TTLL8, TBX10, SLC22A7, RTBDN, APP, DCAF7, CX3CL1, IPMK, UGT2A1,
SETDB2, CLEC2L, RPA4, ERICH6B, GALR3, C1orf146, FIBIN, ASH1L, CDH9, ALG10B, LRRC37A, P2RY2, LCT, CEP170, UTS2, TFG, C1orf116, ICE1, ZAN, JAK2, NCKAP1L, SPINT4, HARS2, KRT80, NKX6-1,
S100G, TNFRSF18, SEC23IP, CALCR, PAH, CYTL1, SRPK3, ZNF621, TAFA3, MYBPHL, DOK2, KCNU1, DSC1, DOCK1, CXorf58, C9, CAPN13, CAPN12, ZNF721, GLUD2, CTF1, TMEM169, BHLHA9, SERF1A, ROPN1B,
DOT1L, NT5C1B, ARSF, RHOD, ATP5MGL, ZNF844, BLTP1, MEIKIN, SPATA31F3, CCNO, KLRF2, NR6A1, OTP, GPR101, TF, CFAP276, TNFRSF9, OVGP1, VWF, CMPK2, MYT1L, TMEM212, DCAF12, MFAP4, ACSL5,
CTXN2, TMEM82, ENTPD8, OTOS, LOC124904542, RGS4, MPIG6B, GOLGA8N, PRM1, ADTRP, RP1, ALOX15, HS3ST6, ADRB2, LRRC46, BMP2K, SNTN, ZFR, SLC52A1, RAB3IL1, ABCB11, CCDC27, TMPRSS13, ANPEP, ITPKA,
PRPF39, KNSTRN, OSBP2, CFAP61, BCAM, SLC16A8, H1-4, PVRIG, KCNQ1, AP5M1, PTGFR, ZFP42, MAOB, F7, EFNB1, SMPX, TEX38, GATA1, C9orf50, GMFG, AGT, SERTM1, CLEC19A, H3-7, LOC124902436,
GREP1

Silenced gene: MTERF2
